Organism: Homo sapiens
Source: Enrichr library LINCS L1000 Chem Pert
Set type: genes differentially expressed after treatment with a drug or compound
Resource: https://clue.io/

Up-regulated or higher (19):
- MLN (motilin)
- CPNE3 (copine 3)
- UBQLN2 (ubiquilin 2)
- CDHR1 (cadherin related family member 1)
- APOA1 (apolipoprotein A1)
- PHKB (phosphorylase kinase regulatory subunit beta)
- CMPK1 (cytidine/uridine monophosphate kinase 1)
- TMCO1 (transmembrane and coiled-coil domains 1)
- ATP5PF (ATP synthase peripheral stalk subunit F6)
- BCR (BCR activator of RhoGEF and GTPase)
- ARID5B (AT-rich interaction domain 5B)
- ALDH18A1 (aldehyde dehydrogenase 18 family member A1)
- ATXN10 (ataxin 10)
- SLC27A3 (solute carrier family 27 member 3)
- CDH3 (cadherin 3)
- ADH5 (alcohol dehydrogenase 5 (class III), chi polypeptide)
- RAP1GAP (RAP1 GTPase activating protein)
- GYS1 (glycogen synthase 1)
- ASRGL1 (asparaginase and isoaspartyl peptidase 1)

Down-regulated or lower (12):
- AMDHD2 (amidohydrolase domain containing 2)
- APRT (adenine phosphoribosyltransferase)
- ATF5 (activating transcription factor 5)
- BHLHE40 (basic helix-loop-helix family member e40)
- BTF3P11 (basic transcription factor 3 pseudogene 11)
- CASP6 (caspase 6)
- CCDC33 (coiled-coil domain containing 33)
- CCDC40 (coiled-coil domain 40 molecular ruler complex subunit)
- DCP1A (decapping mRNA 1A)
- DSG2 (desmoglein 2)
- KIF14 (kinesin family member 14)
- OXCT1 (3-oxoacid CoA-transferase 1)

Set: CPC013 PC3 6H-s1040-10.0
